# CPC014 HCC515 6H-gr-207-10.0

Organism: Homo sapiens
Source: Enrichr library LINCS L1000 Chem Pert
Set type: genes differentially expressed after treatment with a drug or compound
Resource: https://clue.io/

Up-regulated or higher (40):
CEP72, GNB5, ATG9A, FPGS, HNRNPH2, IL13RA1, BCAN, GPR65, CD4, PDS5A, CIB2, CCHCR1, DPT, PRSS23, AMZ2, CCNH, HMBS, KCNK5, NTRK2, CDHR1, RNPS1, GPATCH8, CREB3L1, SNHG20, CDC40,
AMT, BMP8B, PKLR, IREB2, BIRC3, RBPMS, XYLB, AMDHD2, CD44, ADIPOR1, DNAI2, SOX11, GLO1, HEBP1, DCUN1D4

Down-regulated or lower (49):
BTBD7, GAR1, ZNF862, BABAM2, ARHGAP35, AHCYL2, GNA15, INTS9, CD68, LOC100287483, TADA3, COX7B, WASHC3, ATP2B1, NAV2, RPP38, ERAP1, PTPN12, NRSN2, PPP2R5D, NFIB, NUBP2, SPAG1, APOA1, BEX4,
DTNB, RBCK1, ATP6V1D, HADH, ARHGAP25, AP1S1, PTPRC, CLN3, COX7A2, BMP3, STUM, ALOX5AP, PTPRF, LHFPL6, EPB41L1, ACTL7A, ADAR, CDC14B, PRPF18, BCAR3, FBXO38, KAZN, RNMT, IGF2R
